# CPC020 MCF7 24H-eryped-10.0

Organism: Homo sapiens
Source: Enrichr library LINCS L1000 Chem Pert
Set type: genes differentially expressed after treatment with a drug or compound
Resource: https://clue.io/

Up-regulated or higher (4):
DNASE2, MEAK7, NPR2, MYO1F

Down-regulated or lower (2):
- HLF (HLF transcription factor, PAR bZIP family member)
- HLTF (helicase like transcription factor)
